Interferon-Induced Exonuclease Isg20 Exerts GSE115729 1
Mus musculus, Enrichr library RNAseq Automatic GEO Signatures Mouse

Study: GSE115729
Set type: genes differentially expressed between conditions of a GEO RNA-seq study

Up-regulated or higher (250):
1110002E22Rik, 1700024B05Rik, AC133103.1, Adam8, Adar, Adgrg2, AI607873, Aim2, Apobec1, Apol10b, Apol6, Apol7a, Apol7e, Apol9a, Apol9b, Arhgap5, Arhgef6, Armcx4, Atm, Avl9, BC025446, Bdh2, Bst2, C1s1, C3ar1,
Ca3, Cask, Casp4, Cbx5, Ccl2, Ccl4, Ccl5, Ccl7, Cd59a, Cgn, Chic1, Prn, Clec5a, Clu, Cmpk2, Cp, Crabp2, Cxcl10, Cyp2c55, Cyp4v3, Cyth4, Dach2, Dapp1, Ddx60, Dhx58,
Dtx3l, Edil3, Eeig2, Ehd3, Eif2ak2, Emx2, Enpp2, Erap1, Etnk1, F3, Fgf2, Fnip1, Gbp2, Gbp2b, Gbp3, Gbp6, Gbp7, Gbp9, Gfra1, Gla, Gm12185, Gm13230, Gm14117, Gm14127, Gm14325,
Gm28437, Gm29216, Gm43302, Gm4631, Gm4742, Gm8113, Gm9732, Gng11, Gramd1b, Gvin-ps2, Gvin-ps6, Gvin2, Gvin4, H2-D1, Has2, Herc6, Hmga2, Hsd3b7, Icos, Ifi202b, Ifi203, Ifi204, Ifi211, Ifi35, Ifi44,
Ifi47, Ifih1, Ifit1, Ifit1bl2, Ifit3, Ifit3b, Igsf10, Igtp, Iigp1, Iigp1c, Il13ra1, Il18, Il18rap, Il1rn, Irf7, Irf9, Irgm1, Irgm2, Isg15, Isg20, Itgb3, Kctd12b, Krt16, Lamp2, Lgals3bp,
Lrch2, Mast4, Mgat5, Mitd1, Mmp13, Mmp3, Mmp9, Mndal, Mospd1, Mtss1, Mx2, Naip2, Nap1l2, Ndn, Ndnf, Ndrg2, Ndufb11b, Nipal1, Nlrc5, Npy1r, Nrep, Nrp2, Oas1a, Oasl2, Ogdhl,
Oxr1, P2ry10b, Parp14, Parp9, Pcdhb11, Pcdhb15, Pcdhb16, Pcdhb9, Pde10a, Pde1b, Phf11d, Plag1, Plau, Pnpt1, Prl2c3, Psmb9, Rap2c, Rasa2, Resf1, Rigi, Rnf128, Rnf213, Rsad2, Rtl5, Rtp4,
S100a16, Samd9l, Selp, Serpina3g, Serpinb9b, Serpinb9e, Serpinb9f, Serpinb9g, Sertad4, Slc16a4, Slc43a3, Slc5a3, Slco4a1, Slfn10, Slfn2, Slfn8, Slfn9, Xdh, Sp100, Sp110, Sp140, Sp140l2, Spata13, Stat1, Stat2,
Tcim, Tent5a, Tgoln1, Tgtp1, Tgtp2, Thoc2, Thsd7a, Tiparp, Tmem106b, Tmem140, Tmem47, Trim12c, Trim21, Trim25, Trim30a, Trim30c, Trim30d, Trim34a, Trim34b, Trim54, Tut4, Usp18, Vamp7, Vav3, Vtcn1,
Xaf1, Xiap, Xlr, Yy2, Zbtb26, Zbtb33, Zc3hav1, Zfp1004, Zfp1005, Zfp1009, Zfp13, Zfp345, Zfp600, Zfp781b, Zfp820, Zfp850, Zfp945, Zfp978, Zfp979, Zfp981, Zfp984, Zfp986, Zfp988, Zfp991, Zfp992

Down-regulated or lower (250):
H4c4, Eno1b, Fkbp2, AIM1, Gm26992, Cebpa, Rpl30-ps9, Rplp0, Gm7887, Cnn1, Mn1, Abhd11, Rps18, Rnf10, Endog, Bloc1s1, Vdr, GM20390, Ctnnbip1, Mageb3, Mtch1, Edn1, Aff3, Anapc13, Rps2,
Fscn1, Lama2, Rps2-ps10, Wscd2, H4c1, Il17d, Eif4h, Cad, Chadl, Spry1, Cbx7, Dlx5, Necap2, Sox8, Adra1d, Ppp1r14b, Fndc10, Prep, Mvk, Gm10275, Adgra2, Basp1, Snrpc, Gcat, Srebf2,
Trmt112-ps2, Flt1, Rgs2, Fetub, Egfl7, Pcsk6, Hpdl, CAAA01147332.1, Gna12, Fgfr3, Mbd3, Rasa4, Camk1d, Slc7a5, Paqr4, Eif5a, Atoh8, Arsg, Slc16a10, Dlk2, Pold2, Eno1, Uqcc2, Cdk2ap1, Pxdc1,
Mxd4, Gm9800, Pycr1, Slc1a6, Naa10, Lfng, Uqcrq, Rnf187, Naa38, Rps10, Tmem109, H3c2, Hcfc1r1, H1f4, Sgcb, Ankrd13a, Dusp8, Atp5mc1, Slc30a3, Msl3l2, H2ac21, Tomm6, Loxl1, H2ac22, Anapc5,
Gm20517, Rpl28, Slc22a23, Uba52rt, Rpl6, Scarb1, Gltp, Drap1, Rnf130, Caskin1, H2ac13, Ldha, Rpl36, Clmb, Cd34, Eif3b, Mtcl3, Cenpb, Rangrf, Gm13889, Ttc7, Ankrd1, Atp5f1d, Adcy3, Gm13370,
Ctbp1, Pde8a, Gm6311, Plxdc2, Rpl26, Tspan17, B430305J03Rik, Gm8730, Fance, Ttbk1, Tomm7, Uqcr11, Dnph1, Ttyh3, Pebp1, Nudt3, Rplp2, Gstp1, Cenpm, Rps15, Rpsa, H2ac6, Adm, Tubb2a, Serp2,
H3c8, Pdap1, Gpnmb, Dctpp1, H2ac12, Ccdc124, Rpl11, Bak1, Tesk1, Ndufa2, Ap1s1, Slit3, Chchd2, Rpl8, Gapdh, Ung, Znhit1, Irf5, Rps12-ps3, Atp5mf, Nme4, Orai2, Acat2, H3c11, Pkdcc,
Pcdhgb7, Gm8325, Scand1, Rpl13, Tjap1, Mrpl54, Wsb2, H2ac11, Aldh7a1, Cnpy3, Rpl10a, Srm, Cfl1, Eif3i, Sfrp2, Rplp1, Park7, Gm10240, Map3k7cl, Gm10382, Anapc15, Elob, Ngef, H2af-ps2, Rps2-ps13,
Podnl1, Fam20c, Bola2, Tdg, Popdc1, Fam43a, Rcc2, Tpm2, Gm7367, Tubb2b, Emilin2, Peg10, Rps18-ps5, Pex39, Hspa1a, Lyn, Lamtor4, Eif4ebp1, Ybx1, Rps7, Bmp4, Lsm4, Riox1, Ephb2, Arpc1b,
Crlf2, Atp1b1, H2ac15, Osr1, Erp29, Wdr4, Rpl41, Glis1, Babam2, H2aj, Mif, Rps21, Pabpc4, Smpdl3b, Runx3, Aimp2, H4c16, Ptx3, Col2a1, Dhcr24, Tnc, Fam174c, H2ac10, H2ac20, Gm9625
